Organism: Homo sapiens
Source: Enrichr library HDSigDB Human 2021
Set type: gene signatures collected for Huntington's disease research
Resource: https://www.hdinhd.org/

Genes (9):
OSBPL10, CREG1, CDKN1A, IGHV2-26, PIGK, MYOM3, SFI1, OSBPL5, CACNA1B

Gene list: Genes With Both An Increase And Decrease Of SUZ12 Binding In Their Promoter Regions In Corpus Callosum Of BN Vs WT Mice PMID31015293
Study: PMID:31015293
